Belzutifan_COLO 205
Homo sapiens, Harmonizome dataset Tahoe Therapeutics Tahoe 100M Perturbation Atlas

Belzutifan perturbation in COLO 205 cell line (Tahoe Therapeutics)

Set type: drug perturbation
Association: gene-drug perturbation associations by differential expression of gene following drug perturbation
Measurement: gene expression by RNA-seq

Increased expression (100):
- B2M (beta-2-microglobulin)
- GAPDH (glyceraldehyde-3-phosphate dehydrogenase)
- FTL (ferritin light chain)
- RPS6 (ribosomal protein S6)
- MACC1 (MET transcriptional regulator MACC1)
- GCLC (glutamate-cysteine ligase catalytic subunit)
- ITGA2 (integrin subunit alpha 2)
- LMO7 (LIM domain 7)
- LCN2 (lipocalin 2)
- GULP1 (GULP PTB domain containing engulfment adaptor 1)
- B4GALT5 (beta-1,4-galactosyltransferase 5)
- RPL37A (ribosomal protein L37a)
- RPL12 (ribosomal protein L12)
- AKAP13 (A-kinase anchoring protein 13)
- AREG (amphiregulin)
- SMAD3 (SMAD family member 3)
- HSP90AA1 (heat shock protein 90 alpha family class A member 1)
- TPT1 (tumor protein, translationally-controlled 1)
- RPL23 (ribosomal protein L23)
- RPS3 (ribosomal protein S3)
- HSP90B1 (heat shock protein 90 beta family member 1)
- EFNB2 (ephrin B2)
- RPL19 (ribosomal protein L19)
- RPS8 (ribosomal protein S8)
- DST (dystonin)
- PABPC1 (poly(A) binding protein cytoplasmic 1)
- RPS12 (ribosomal protein S12)
- RPS19 (ribosomal protein S19)
- RPL31 (ribosomal protein L31)
- ASPH (aspartate beta-hydroxylase)
- MT2A (metallothionein 2A)
- RPS17 (ribosomal protein S17)
- ZFP36L1 (ZFP36 like 1 zinc finger CCCH-type)
- ERN1 (endoplasmic reticulum to nucleus signaling 1)
- MCTP1 (multiple C2 and transmembrane domain containing 1)
- DCBLD2 (discoidin, CUB and LCCL domain containing 2)
- FTH1 (ferritin heavy chain 1)
- RPLP0 (ribosomal protein lateral stalk subunit P0)
- ZNF292 (zinc finger protein 292)
- RPL11 (ribosomal protein L11)
- LRCH1 (leucine rich repeats and calponin homology domain containing 1)
- RPS27 (ribosomal protein S27)
- RACK1 (receptor for activated C kinase 1)
- RPS23 (ribosomal protein S23)
- EXT1 (exostosin glycosyltransferase 1)
- RPL9 (ribosomal protein L9)
- PKM (pyruvate kinase M1/2)
- RPL35A (ribosomal protein L35a)
- RPL26 (ribosomal protein L26)
- HLA-A (major histocompatibility complex, class I, A)
- TRIB1 (tribbles pseudokinase 1)
- HSP90AB1 (heat shock protein 90 alpha family class B member 1)
- ENO1 (enolase 1)
- FRMD5 (FERM domain containing 5)
- MAP3K5 (mitogen-activated protein kinase kinase kinase 5)
- RPL7L1 (ribosomal protein L7 like 1)
- TSC22D1 (TSC22 domain family member 1)
- LOC102724023 (glutamine amidotransferase class 1 domain containing 3B)
- RPLP1 (ribosomal protein lateral stalk subunit P1)
- HKDC1 (hexokinase domain containing 1)
- RPL37 (ribosomal protein L37)
- RPS29 (ribosomal protein S29)
- LURAP1L (leucine rich adaptor protein 1 like)
- MAP4K5 (mitogen-activated protein kinase kinase kinase kinase 5)
- TMSB10 (thymosin beta 10)
- SRRM2 (serine/arginine repetitive matrix 2)
- PDIA3 (protein disulfide isomerase family A member 3)
- RPL7A (ribosomal protein L7a)
- RPS14 (ribosomal protein S14)
- RPS25 (ribosomal protein S25)
- GK (glycerol kinase)
- RND3 (Rho family GTPase 3)
- RPL13A (ribosomal protein L13a)
- DSTN (destrin, actin depolymerizing factor)
- RPL34 (ribosomal protein L34)
- EIF1 (eukaryotic translation initiation factor 1)
- EEF2 (eukaryotic translation elongation factor 2)
- KYNU (kynureninase)
- P4HB (prolyl 4-hydroxylase subunit beta)
- XDH (xanthine dehydrogenase)
- KLF6 (KLF transcription factor 6)
- EREG (epiregulin)
- MAN1A1 (mannosidase alpha class 1A member 1)
- RFFL (ring finger and FYVE like domain containing E3 ubiquitin protein ligase)
- KLF5 (KLF transcription factor 5)
- NAP1L1 (nucleosome assembly protein 1 like 1)
- ZBTB43 (zinc finger and BTB domain containing 43)
- RPLP2 (ribosomal protein lateral stalk subunit P2)
- RPL28 (ribosomal protein L28)
- PACSIN2 (protein kinase C and casein kinase substrate in neurons 2)
- ACTG1 (actin gamma 1)
- SAMD4A (sterile alpha motif domain containing 4A)
- IFI6 (interferon alpha inducible protein 6)
- CXCL8 (C-X-C motif chemokine ligand 8)
- SOX9 (SRY-box transcription factor 9)
- PRRC2C (proline rich coiled-coil 2C)
- YAP1 (Yes1 associated transcriptional regulator)
- PPIB (peptidylprolyl isomerase B)
- RPL30 (ribosomal protein L30)
- RPL35 (ribosomal protein L35)

Decreased expression (100):
- EPSTI1 (epithelial stromal interaction 1)
- GMDS (GDP-mannose 4,6-dehydratase)
- ARHGAP26 (Rho GTPase activating protein 26)
- BTBD9 (BTB domain containing 9)
- STAT1 (signal transducer and activator of transcription 1)
- LYZ (lysozyme)
- RIGI (RNA sensor RIG-I)
- ZMYND8 (zinc finger MYND-type containing 8)
- PRKCA (protein kinase C alpha)
- STS (steroid sulfatase)
- MX1 (MX dynamin like GTPase 1)
- NPSR1 (neuropeptide S receptor 1)
- PARP14 (poly(ADP-ribose) polymerase family member 14)
- PLSCR1 (phospholipid scramblase 1)
- DNAJC15 (DnaJ heat shock protein family (Hsp40) member C15)
- RABGAP1L (RAB GTPase activating protein 1 like)
- TSHZ2 (teashirt zinc finger homeobox 2)
- ZBTB20 (zinc finger and BTB domain containing 20)
- PLA2G2A (phospholipase A2 group IIA)
- DDX60 (DExD/H-box helicase 60)
- PHF3 (PHD finger protein 3)
- ITGA6 (integrin subunit alpha 6)
- RNF213 (ring finger protein 213)
- XAF1 (XIAP associated factor 1)
- IGF1R (insulin like growth factor 1 receptor)
- EGLN3 (egl-9 family hypoxia inducible factor 3)
- SYNE2 (spectrin repeat containing nuclear envelope protein 2)
- CYP3A5 (cytochrome P450 family 3 subfamily A member 5)
- SPATA13 (spermatogenesis associated 13)
- MX2 (MX dynamin like GTPase 2)
- SP100 (SP100 nuclear body protein)
- EPHB2 (EPH receptor B2)
- RAD51B (RAD51 paralog B)
- SSH2 (slingshot protein phosphatase 2)
- SNTB1 (syntrophin beta 1)
- DDX60L (DExD/H-box 60 like)
- SAMD12 (sterile alpha motif domain containing 12)
- MECOM (MDS1 and EVI1 complex locus)
- SLC12A2 (solute carrier family 12 member 2)
- ATP10B (ATPase phospholipid transporting 10B (putative))
- PATJ (PATJ crumbs cell polarity complex component)
- SORBS1 (sorbin and SH3 domain containing 1)
- NAALADL2 (N-acetylated alpha-linked acidic dipeptidase like 2)
- MAML2 (mastermind like transcriptional coactivator 2)
- IFIT3 (interferon induced protein with tetratricopeptide repeats 3)
- MSI2 (musashi RNA binding protein 2)
- NCOA7 (nuclear receptor coactivator 7)
- NKD1 (NKD inhibitor of Wnt signaling pathway 1)
- LPP (LIM domain containing preferred translocation partner in lipoma)
- EZR (ezrin)
- PARP4 (poly(ADP-ribose) polymerase family member 4)
- RSAD2 (radical S-adenosyl methionine domain containing 2)
- PRKCE (protein kinase C epsilon)
- VCL (vinculin)
- CATSPERB (catsper channel auxiliary subunit beta)
- AGAP1 (ArfGAP with GTPase domain, ankyrin repeat and PH domain 1)
- NR6A1 (nuclear receptor subfamily 6 group A member 1)
- NT5C2 (5'-nucleotidase, cytosolic II)
- SCD (stearoyl-CoA desaturase)
- SQSTM1 (sequestosome 1)
- CSTPP1 (centriolar satellite-associated tubulin polyglutamylase complex regulator 1)
- GRIN2B (glutamate ionotropic receptor NMDA type subunit 2B)
- OAS2 (2'-5'-oligoadenylate synthetase 2)
- TRIO (trio Rho guanine nucleotide exchange factor)
- STAT3 (signal transducer and activator of transcription 3)
- EPB41L1 (erythrocyte membrane protein band 4.1 like 1)
- EIF2AK2 (eukaryotic translation initiation factor 2 alpha kinase 2)
- TBL1XR1 (TBL1X/Y related 1)
- ABCA1 (ATP binding cassette subfamily A member 1)
- VPS37B (VPS37B subunit of ESCRT-I)
- IGFBP3 (insulin like growth factor binding protein 3)
- TFRC (transferrin receptor)
- NF1 (neurofibromin 1)
- CMPK1 (cytidine/uridine monophosphate kinase 1)
- TMEM62 (transmembrane protein 62)
- PTGR1 (prostaglandin reductase 1)
- ATP11A (ATPase phospholipid transporting 11A)
- PTK2 (protein tyrosine kinase 2)
- TNS4 (tensin 4)
- DOCK1 (dedicator of cytokinesis 1)
- ERBIN (erbb2 interacting protein)
- CTNND1 (catenin delta 1)
- LRBA (LPS responsive beige-like anchor protein)
- BICRAL (BICRA like chromatin remodeling complex associated protein)
- AHNAK (AHNAK nucleoprotein)
- ANKRD10 (ankyrin repeat domain 10)
- ARHGEF38 (Rho guanine nucleotide exchange factor 38)
- LAMA4 (laminin subunit alpha 4)
- FARP1 (FERM, ARH/RhoGEF and pleckstrin domain protein 1)
- LDLRAD4 (low density lipoprotein receptor class A domain containing 4)
- OASL (2'-5'-oligoadenylate synthetase like)
- SH3PXD2A (SH3 and PX domains 2A)
- H1-0 (H1.0 linker histone)
- CDC42BPA (CDC42 binding protein kinase alpha)
- UTY (ubiquitously transcribed tetratricopeptide repeat containing, Y-linked)
- RBM39 (RNA binding motif protein 39)
- SLC44A1 (solute carrier family 44 member 1)
- ITGA1 (integrin subunit alpha 1)
- UBAC2 (UBA domain containing 2)
- B3GALT5 (beta-1,3-galactosyltransferase 5)
